Organism: Homo sapiens
Source: Harmonizome dataset Tahoe Therapeutics Tahoe 100M Perturbation Atlas
Set type: drug perturbation
Association: gene-drug perturbation associations by differential expression of gene following drug perturbation
Measurement: gene expression by RNA-seq

Increased expression (100):
- FTH1 (ferritin heavy chain 1)
- VIM (vimentin)
- TRIO (trio Rho guanine nucleotide exchange factor)
- SFTPA2 (surfactant protein A2)
- PDE10A (phosphodiesterase 10A)
- GAPDH (glyceraldehyde-3-phosphate dehydrogenase)
- CD44 (CD44 molecule (IN blood group))
- KCNMA1 (potassium calcium-activated channel subfamily M alpha 1)
- NAMPT (nicotinamide phosphoribosyltransferase)
- GBE1 (1,4-alpha-glucan branching enzyme 1)
- DST (dystonin)
- FRMD4A (FERM domain containing 4A)
- FNDC3B (fibronectin type III domain containing 3B)
- FNIP1 (folliculin interacting protein 1)
- STC1 (stanniocalcin 1)
- FN1 (fibronectin 1)
- GOLGA4 (golgin A4)
- CADM1 (cell adhesion molecule 1)
- ELL2 (elongation factor for RNA polymerase II 2)
- AKAP12 (A-kinase anchoring protein 12)
- VCAN (versican)
- HSPA5 (heat shock protein family A (Hsp70) member 5)
- RND3 (Rho family GTPase 3)
- AGAP1 (ArfGAP with GTPase domain, ankyrin repeat and PH domain 1)
- SDK1 (sidekick cell adhesion molecule 1)
- GLIS3 (GLIS family zinc finger 3)
- ZFAND3 (zinc finger AN1-type containing 3)
- KYNU (kynureninase)
- JMJD1C (jumonji domain containing 1C)
- P4HA1 (prolyl 4-hydroxylase subunit alpha 1)
- TANC2 (tetratricopeptide repeat, ankyrin repeat and coiled-coil containing 2)
- DCBLD2 (discoidin, CUB and LCCL domain containing 2)
- GRIN2A (glutamate ionotropic receptor NMDA type subunit 2A)
- NAV2 (neuron navigator 2)
- ATP13A3 (ATPase 13A3)
- MXI1 (MAX interactor 1, dimerization protein)
- UGCG (UDP-glucose ceramide glucosyltransferase)
- HDAC9 (histone deacetylase 9)
- CDH13 (cadherin 13)
- EEF1A1 (eukaryotic translation elongation factor 1 alpha 1)
- AFF4 (ALF transcription elongation factor 4)
- RPS6 (ribosomal protein S6)
- ZNF292 (zinc finger protein 292)
- COL6A3 (collagen type VI alpha 3 chain)
- HIVEP2 (HIVEP zinc finger 2)
- BNIP3 (BCL2 interacting protein 3)
- RAI14 (retinoic acid induced 14)
- WDFY1 (WD repeat and FYVE domain containing 1)
- PPIA (peptidylprolyl isomerase A)
- LAMP2 (lysosome associated membrane protein 2)
- FLNB (filamin B)
- AKT3 (AKT serine/threonine kinase 3)
- IGFBP3 (insulin like growth factor binding protein 3)
- ATXN1 (ataxin 1)
- LOXL2 (lysyl oxidase like 2)
- TENT5A (terminal nucleotidyltransferase 5A)
- RBMS3 (RNA binding motif single stranded interacting protein 3)
- HERC4 (HECT and RLD domain containing E3 ubiquitin protein ligase 4)
- PTBP3 (polypyrimidine tract binding protein 3)
- AFF3 (ALF transcription elongation factor 3)
- NPM1 (nucleophosmin 1)
- SPAG9 (sperm associated antigen 9)
- FRMPD4 (FERM and PDZ domain containing 4)
- ZFP36L1 (ZFP36 like 1 zinc finger CCCH-type)
- ERO1A (endoplasmic reticulum oxidoreductase 1 alpha)
- LCORL (ligand dependent nuclear receptor corepressor like)
- TRIP12 (thyroid hormone receptor interactor 12)
- IQCJ-SCHIP1 (IQCJ-SCHIP1 readthrough)
- UBC (ubiquitin C)
- LRRFIP1 (LRR binding FLII interacting protein 1)
- ABCA1 (ATP binding cassette subfamily A member 1)
- MMP12 (matrix metallopeptidase 12)
- PAPPA (pappalysin 1)
- HSP90B1 (heat shock protein 90 beta family member 1)
- ZSWIM6 (zinc finger SWIM-type containing 6)
- EGFR (epidermal growth factor receptor)
- KDM2A (lysine demethylase 2A)
- RB1CC1 (RB1 inducible coiled-coil 1)
- IARS1 (isoleucyl-tRNA synthetase 1)
- TFPI (tissue factor pathway inhibitor)
- GOLGB1 (golgin B1)
- KMT2E (lysine methyltransferase 2E (inactive))
- NDRG1 (N-myc downstream regulated 1)
- UBA6 (ubiquitin like modifier activating enzyme 6)
- LOX (lysyl oxidase)
- WTAP (WT1 associated protein)
- CENPF (centromere protein F)
- ATRX (ATRX chromatin remodeler)
- MAGI2 (membrane associated guanylate kinase, WW and PDZ domain containing 2)
- ADAM12 (ADAM metallopeptidase domain 12)
- IL1RAPL1 (interleukin 1 receptor accessory protein like 1)
- FMNL2 (formin like 2)
- CDK19 (cyclin dependent kinase 19)
- CLTC (clathrin heavy chain)
- STAG2 (STAG2 cohesin complex component)
- SMG1 (SMG1 nonsense mediated mRNA decay associated PI3K related kinase)
- NGLY1 (N-glycanase 1)
- SRGN (serglycin)
- USP9X (ubiquitin specific peptidase 9 X-linked)
- VEGFA (vascular endothelial growth factor A)

Decreased expression (100):
LOC112694756, MYH9, TMSB10, MT2A, SERPINE1, HLA-B, SOD2, MARCKS, RPL35A, RPLP1, LDHA, ENO1, FTL, RPS24, RPL23, MT1X, MYL6, RPL4, PKM, HNRNPA2B1, RPL26, IFITM1, HNRNPA1, BICC1, IFITM3,
IER2, SLC25A5, RPS19, RPS5, CD63, EGR1, RPL18, RPLP2, SDC4, RPL36, ACTG1, NCOA7, THBS1, CAP1, KRT19, EIF4A1, RPS4X, PTMA, HMGN2, RPS11, EDIL3, MORF4L2, KLF6, TMED9, DUSP12,
HMGB2, ATP5F1E, CD59, JPT2, ENO2, ANKRD1, APP, JUND, RPL35, NUMA1, LOC102724023, EEF2, CST3, IFI16, SF3B2, IFI6, IFIT2, IFIT3, RPL7A, UBA52, UQCRB, PABPN1, LMAN2, MTCH1, RPS16,
RPL31, RPS9, GPX4, SFXN3, PRPF6, PRMT2, SLC25A3, GM2A, CEP250, HLA-C, TIMP2, CAVIN1, PCLO, RBBP7, CD47, SSRP1, ID1, RNF40, EXOC1, DARS1, ISG15, RPS21, SRP14, NACA, RPL36A

Gene list: Nimesulide_SNU-423
Nimesulide perturbation in SNU-423 cell line (Tahoe Therapeutics)
